CPC006 CL34 6H-perhexiline maleate-10.0
Homo sapiens, Enrichr library LINCS L1000 Chem Pert

Set type: genes differentially expressed after treatment with a drug or compound
Resource: https://clue.io/

Up-regulated or higher (99):
- ABL1 (ABL proto-oncogene 1, non-receptor tyrosine kinase)
- ABR (ABR activator of RhoGEF and GTPase)
- ACSF2 (acyl-CoA synthetase family member 2)
- ADH5 (alcohol dehydrogenase 5 (class III), chi polypeptide)
- ALPG (alkaline phosphatase, germ cell)
- AMDHD2 (amidohydrolase domain containing 2)
- ANXA2P1 (annexin A2 pseudogene 1)
- ANXA2P2 (annexin A2 pseudogene 2)
- APOE (apolipoprotein E)
- ARHGAP28 (Rho GTPase activating protein 28)
- ARHGAP33 (Rho GTPase activating protein 33)
- ARHGAP35 (Rho GTPase activating protein 35)
- ARHGEF3 (Rho guanine nucleotide exchange factor 3)
- ARID5B (AT-rich interaction domain 5B)
- ASMT (acetylserotonin O-methyltransferase)
- ASRGL1 (asparaginase and isoaspartyl peptidase 1)
- ATP2B1 (ATPase plasma membrane Ca2+ transporting 1)
- BCAT2 (branched chain amino acid transaminase 2)
- BCL2 (BCL2 apoptosis regulator)
- BOP1 (BOP1 ribosomal biogenesis factor)
- C5 (complement C5)
- CA12 (carbonic anhydrase 12)
- CA14 (carbonic anhydrase 14)
- CACYBP (calcyclin binding protein)
- CARMIL1 (capping protein regulator and myosin 1 linker 1)
- CAST (calpastatin)
- CCDC22 (CCC complex scaffolding subunit CCDC22)
- CCL25 (C-C motif chemokine ligand 25)
- CCR9 (C-C motif chemokine receptor 9)
- CD44 (CD44 molecule (IN blood group))
- CDC23 (cell division cycle 23)
- CDC40 (cell division cycle 40)
- CDH3 (cadherin 3)
- CDHR1 (cadherin related family member 1)
- CEBPD (CCAAT enhancer binding protein delta)
- CGREF1 (cell growth regulator with EF-hand domain 1)
- CHRNG (cholinergic receptor nicotinic gamma subunit)
- CLPX (caseinolytic mitochondrial matrix peptidase chaperone subunit X)
- COL1A1 (collagen type I alpha 1 chain)
- CORO1A (coronin 1A)
- CREBBP (CREB binding lysine acetyltransferase)
- CREBZF (CREB/ATF bZIP transcription factor)
- CTF1 (cardiotrophin 1)
- DCAF10 (DDB1 and CUL4 associated factor 10)
- DCHS2 (dachsous cadherin-related 2)
- DDX27 (DEAD-box helicase 27)
- DEGS1 (delta 4-desaturase, sphingolipid 1)
- DENR (density regulated re-initiation and release factor)
- DLGAP4 (DLG associated protein 4)
- DMAC2 (distal membrane arm assembly component 2)
- DSG2 (desmoglein 2)
- EDNRB (endothelin receptor type B)
- EIF3D (eukaryotic translation initiation factor 3 subunit D)
- ELAVL1 (ELAV like RNA binding protein 1)
- EN1 (engrailed homeobox 1)
- EP400 (E1A binding protein p400)
- EPOR (erythropoietin receptor)
- ERLIN1 (ER lipid raft associated 1)
- FAM149B1 (family with sequence similarity 149 member B1)
- FBXL12 (F-box and leucine rich repeat protein 12)
- GRID2 (glutamate ionotropic receptor delta type subunit 2)
- GULP1 (GULP PTB domain containing engulfment adaptor 1)
- HEATR1 (HEAT repeat containing 1)
- HEMK1 (HemK methyltransferase 1, mitochondrial release factors N(5)-glutamine)
- HESX1 (HESX homeobox 1)
- IGKC (immunoglobulin kappa constant)
- INF2 (inverted formin 2)
- ITGA2 (integrin subunit alpha 2)
- JPT2 (Jupiter microtubule associated homolog 2)
- KCNJ5 (potassium inwardly rectifying channel subfamily J member 5)
- KDR (kinase insert domain receptor)
- KIF5C (kinesin family member 5C)
- LSM14A (LSM14A mRNA processing body assembly factor)
- MARS1 (methionyl-tRNA synthetase 1)
- MNAT1 (MNAT1 component of CDK activating kinase)
- MYO1F (myosin IF)
- NAXD (NAD(P)HX dehydratase)
- NOTCH1 (notch receptor 1)
- NVL (nuclear VCP like)
- OTUB1 (OTU deubiquitinase, ubiquitin aldehyde binding 1)
- PCDH7 (protocadherin 7)
- POLR1HASP (POLR1H antisense, pseudogene)
- PUDP (pseudouridine 5'-phosphatase)
- RBM15B (RNA binding motif protein 15B)
- SLC27A3 (solute carrier family 27 member 3)
- SMC1A (structural maintenance of chromosomes 1A)
- SNCA (synuclein alpha)
- SORBS3 (sorbin and SH3 domain containing 3)
- SYNGR3 (synaptogyrin 3)
- TRIM13 (tripartite motif containing 13)
- VAV3 (vav guanine nucleotide exchange factor 3)
- ZNF839 (zinc finger protein 839)
- ZNF84 (zinc finger protein 84)
- ZNF93 (zinc finger protein 93)
- ZNHIT1 (zinc finger HIT-type containing 1)
- ZNRF4 (zinc and ring finger 4)
- ZP2 (zona pellucida glycoprotein 2)
- ZPBP (zona pellucida binding protein)
- ZRSR2 (zinc finger CCCH-type, RNA binding motif and serine/arginine rich 2)

Down-regulated or lower (52):
- DCUN1D4 (defective in cullin neddylation 1 domain containing 4)
- WSB2 (WD repeat and SOCS box containing 2)
- LHX2 (LIM homeobox 2)
- IPO7 (importin 7)
- PDK3 (pyruvate dehydrogenase kinase 3)
- ATP5MJ (ATP synthase membrane subunit j)
- CNOT4 (CCR4-NOT transcription complex subunit 4)
- BIRC5 (baculoviral IAP repeat containing 5)
- CCL5 (C-C motif chemokine ligand 5)
- ITSN1 (intersectin 1)
- PKLR (pyruvate kinase L/R)
- IL16 (interleukin 16)
- KIAA0509
- CD3E (CD3 epsilon subunit of T-cell receptor complex)
- BDH2 (3-hydroxybutyrate dehydrogenase 2)
- EZR (ezrin)
- KNG1 (kininogen 1)
- ENPP1 (ectonucleotide pyrophosphatase/phosphodiesterase 1)
- ABHD6 (abhydrolase domain containing 6, acylglycerol lipase)
- EML3 (EMAP like 3)
- GATA3 (GATA binding protein 3)
- KAT8 (lysine acetyltransferase 8)
- EHMT1 (euchromatic histone lysine methyltransferase 1)
- GFRA3 (GDNF family receptor alpha 3)
- CENPC (centromere protein C)
- LPGAT1 (lysophosphatidylglycerol acyltransferase 1)
- PSG3 (pregnancy specific beta-1-glycoprotein 3)
- GRIN1 (glutamate ionotropic receptor NMDA type subunit 1)
- FKBP1A (FKBP prolyl isomerase 1A)
- IQCH (IQ motif containing H)
- GINS1 (GINS complex subunit 1)
- ZSCAN5A (zinc finger and SCAN domain containing 5A)
- TEDAR (terminal epidermal differentiation associated RNA)
- MLN (motilin)
- WNT7A (Wnt family member 7A)
- COLGALT2 (collagen beta(1-O)galactosyltransferase 2)
- HNRNPH2 (heterogeneous nuclear ribonucleoprotein H2)
- CDC14B (cell division cycle 14B)
- ATP6V0C (ATPase H+ transporting V0 subunit c)
- CCHCR1 (coiled-coil alpha-helical rod protein 1)
- PELO (pelota mRNA surveillance and ribosome rescue factor)
- NRXN2 (neurexin 2)
- PSMD10 (proteasome 26S subunit, non-ATPase 10)
- COL18A1 (collagen type XVIII alpha 1 chain)
- SYNRG (synergin gamma)
- ZFAND5 (zinc finger AN1-type containing 5)
- ADSS2 (adenylosuccinate synthase 2)
- ULK2 (unc-51 like autophagy activating kinase 2)
- GRM8 (glutamate metabotropic receptor 8)
- FAM222B (family with sequence similarity 222 member B)
- PPID (peptidylprolyl isomerase D)
- ZSWIM1 (zinc finger SWIM-type containing 1)
